Organism: Homo sapiens
Source: Harmonizome dataset Tahoe Therapeutics Tahoe 100M Perturbation Atlas
Set type: drug perturbation
Association: gene-drug perturbation associations by differential expression of gene following drug perturbation
Measurement: gene expression by RNA-seq

Increased expression (100):
PTMA, HSP90AB1, HSP90B1, HSP90AA1, TMSB4X, SCD, GAPDH, NPM1, RPS6, NAMPT, PPP3CA, ANXA1, HSPD1, FTL, HSPA8, RPS8, HNRNPA2B1, GOLGA4, RPS3, EIF4A2, ECT2, ERO1A, B2M, SQSTM1, PGK1,
RACK1, CALR, MKI67, BNIP3, LDHA, NAP1L1, PTGES3, HSPA5, TPT1, EZR, DSTN, GNPDA1, RPS2, ENO1, HSPA9, HMGB2, EEF1A1, HNRNPU, ARL6IP1, SET, APLP2, RPL12, BRD2, EEF1G, UBR5,
TOP2A, KDM3A, AHNAK, KIF5B, RAD21, CENPF, RSL1D1, TPX2, SFTPA2, KMT2E, TXNIP, PABPC1, CANX, RPL14, TPM4, PPP1R15A, EIF4A1, APP, RPL34, RPS27A, CSDE1, SPTBN1, ZFP36L1, KPNB1, BNIP3L,
TM4SF1, ASPH, DSCAM, RSRC2, RPL19, TOP2B, DYRK1A, HDLBP, HNRNPK, KTN1, RPL7, RPL37, ARID4B, TPR, QKI, YWHAE, EIF1, RPS19, PSMA7, HNRNPA1, MYOF, RPL35A, PLK2, MTHFD2, RAB1A

Decreased expression (100):
PDE4D IMMP2L RBMS3 EML4 PDGFC EGFR B3GALT1 INPP4B DLG1 NBEA DPYD GLI2 FOXP1 TMEM65 NPAS2 TJP1 PKM ZFAND3 PYGB VCL ADAM10 PHLDA1 SOX6 NFAT5 ANK2
NFE2L2 SMYD3 EFNA5 TXNRD1 CCND1 ZBTB20 EXT1 ENOX1 GLI3 HEG1 SPRY4 NCEH1 MAP3K14 HDAC9 CAMKMT PTEN DNAJB1 ARL4C DOCK3 RTN4 SAMD4A STAT1 PRELID2 LOXL3 ATP9B
SHC1 JMJD1C ADNP OSMR SERPINB1 IARS1 SREK1 PAN3 RUSC2 PARD3B PRG2 ZNHIT6 BRAF FHAD1 FLNB GCNT1 PPM1L MYO5C BCAS3 SLC38A2 KLF3 TTC28 SPIDR VPS13B ALDH3A2
SESN2 DIAPH2 WDR43 BCKDHB ZNF207 TMSB10 MACROD2 PHF14 ARB2A EXOC6B PIWIL1 MTHFD1L RAD51B PTPRG MLIP EVI5 ARHGEF12 GLS2 ZNFX1 PTBP2 CPED1 PRUNE2 PARD3 PNPT1 RAB27B

Gene set: Ixazomib citrate_SNU-1
Ixazomib citrate perturbation in SNU-1 cell line (Tahoe Therapeutics)
